Organism: Homo sapiens
Source: PTMsigDB
Category: sites that change under a drug in P100 assays

Proteins with sites that go up (2):
- NUP214 (nucleoporin 214): S1023 up
- RPS6 (ribosomal protein S6): S235 up

Proteins with sites that go down (3):
- EIF4A3 (eukaryotic translation initiation factor 4A3): S12 down
- OCIAD1 (OCIA domain containing 1): S108 down
- TMPO (thymopoietin): S306 down

Signature: SEMAGACESTAT
